Set: SNRPD3
Species: Homo sapiens
Database: Harmonizome dataset CM4AI KOLF21J CRISPRi Gene Perturbation Atlas
Description: small nuclear ribonucleoprotein D3 polypeptide 18kDa. This gene encodes a core component of the spliceosome, which is a nuclear ribonucleoprotein complex that functions in pre-mRNA splicing. Alternative splicing results in multiple transcript variants. [provided by RefSeq, Jul 2013] (NCBI Entrez Gene Database, 6634)
Set type: gene perturbation
Association: gene-gene perturbation associations by differential expression of gene A following perturbation of gene B
Measurement: gene expression by RNA-seq

Increased expression (301):
CPED1, GPR162, PLAGL1, NCMAP, EYS, ACVR1C, MAP7D2, USP27X, PNMA3, CCNB2, TRPC6, PPP1R1B, SGPP2, NME8, CCL2, AKAP14, JAG2, SMN2, NKX3-1, ECT2L, SMPDL3A, KLHL35, ELAC1, PIGV, SMOC1,
TMEM144, MALL, INHBE, C7orf25, RENBP, PARP3, FMNL1, LMO2, DCUN1D3, CRIP2, PRSS36, PLK3, LONRF2, LEMD1, MRO, MMP26, TTC6, OVCH2, SP8, IKZF1, ASNS, STK31, SPTB, FOXL2NB, CPB2,
KCNE3, KCNJ8, DDR2, TNC, EFNA3, HYKK, H2BC10, CYP1B1, SENP3, ZNF610, FBXW9, ARRDC4, ETNK2, KCNIP2, EVL, SLC22A6, KRABD3, RCAN1, ADPRHL1, CNNM1, BCAN, MYZAP, TMPRSS4, ACSL6, NBPF10,
ENKUR, PROC, CMKLR1, LY6K, ABO, F5, HPSE, STAT4, RIPOR1, LINC02762, SPMIP8, LOC124904542, SPDYE12, DYNLT2, NPIPB2, PLPP7, NOPCHAP1, C1QTNF12, CFAP300, SMIM29, MINAR2, H2AC8, NECTIN4, AMOT, PTK2B,
FAM171A2, ZNF572, S1PR2, IDO2, GOLGA6L4, CHPF2, CLIP3, TNFRSF19, SERTAD4, NAGPA, CCDC15, GGT1, WSCD2, ACOT6, NHLRC1, GDF15, RPH3AL, NPIPB6, NOXA1, THSD7A, ADPRM, RBM46, RBM43, PHLDB3, RNF103,
OPLAH, SEMA3D, CFAP45, BBS10, SLCO4A1, PIK3AP1, EFHB, PANO1, PDGFRA, MRLN, RHEBL1, SDR42E2, CTSK, DKKL1, GABRB1, NR6A1, GP6, CLDN34, PIH1D1, SLCO2A1, NID2, SOWAHD, ZNF2, ZFP69, ZNF672,
ZNF471, SEL1L2, ZNHIT2, ECE2, TRMT2A, STAB1, SPTBN5, KRT7, KCNK2, PXMP4, OR2V2, MRAP, GABRR2, SERP2, CCDC183, ABCB5, HLA-DOA, SSC5D, SCARF1, SIAH3, SYPL2, ZFP41, CBX4, CREG2, AFAP1L2,
SIGLEC11, DCLK2, NRK, ZNF540, CAMK2A, TBC1D10A, FBP2, OTUB2, SLC47A1, RASL11B, CD200R1, AARD, IL23A, AGBL1, DISP2, CFAP221, ZBED6, SLFNL1, KCNJ13, FGF18, ZNF534, TRAPPC2B, GJC3, PSMB8, EPDR1,
SLC34A2, RIIAD1, SGSH, SCIN, GALT, ART5, HLA-DQB1, BCAS1, IRX3, SSPN, NRG2, NLRP7, LTB4R, LRRC26, AHSG, PAQR8, SPRYD3, BATF2, RIN3, KLHDC1, PCSK1, BHMT, IFI16, PAOX, TULP2,
AGRN, ANKRD13B, GPER1, CLEC18B, AK9, WDR17, AMER2, AGAP5, ZNF45, C3orf52, HVCN1, MT1F, RPS19BP1, IFT88, CUEDC1, YWHAQ, SLAIN2, MOK, MCM8, PCNX4, MTX1, NDUFS2, CNTN1, TOM1L2, IFFO1,
DSCAM, ABHD6, GLIPR1L1, IL17RC, IMPA1, ETHE1, PYGO1, AIFM2, GET4, SLC3A1, PLAA, ADAMTS16, TYSND1, DDRGK1, TZMP1, TPMT, RP9, CLPTM1, VWA1, PLEKHA7, ANKRD31, ZMAT5, ST8SIA3, GAD1, JAZF1,
MCTP1, NDUFS7, MYH9, TSTD1, SNX27, ERLEC1, AP3S1, PCYT1B, EEIG2, SNRNP25, FUBP1, CCNI, SART3, GTF2E2, MAP7, TCERG1, CSMD2, FUNDC1, TUT4, SGO2, CMTM3, AKAP1, NIPA2, AFAP1, TAF9,
SLC30A6

Decreased expression (178):
IPPK, SLC25A19, MPP2, BRPF3, STK11, SDK2, LPGAT1, NAALADL2, BCAM, ZBTB34, FAM228B, PWWP2B, DNHD1, ZNF770, EID1, CYP20A1, TMEM80, SLC25A25, NELFE, ZNF677, STK32C, NIPA1, RIMS4, IFT20, RAB3GAP2,
MED7, ATG13, EDEM2, CASC3, IFT172, PDP1, ATF1, ACOT9, TMEM134, DCP1B, KIFBP, MED20, CLN3, ABHD2, NMRK1, PRAF2, CHMP7, TMEM200A, GALNT18, SAMD12, COQ4, TMEM192, PRSS48, PCF11, ANTKMT,
TEC, MRPL48, ZNF511, ZNF136, PEX13, SCN8A, FGD6, GAS7, MTPAP, PCOLCE, MAP3K1, NECTIN2, GMFB, TMEM87A, EMC2, STAU2, PPID, ZNF431, RAB25, APLP2, PDHB, RFX5, WHRN, CANT1, CSK,
PID1, PLEC, KPNB1, CNMD, ARHGEF10, POLR1H, PYCR3, IRAG1, AMN1, ELAVL2, KEAP1, ZNF607, ATOSA, AKT1S1, KBTBD11, NSMCE2, FSIP2, MINDY4, TPRN, C17orf67, KCNAB2, SCN4A, STARD8, FAM217A, SOCS4,
GLI4, CACNG4, COG1, PODXL, TTC7A, DAP, SOCS2, CADM4, ELOVL1, GAPVD1, MALRD1, SLC1A4, ADORA2B, CLDN4, MRAP2, SMARCA1, EVI2B, CTCFL, FNDC4, LGALS3BP, LY75, WNT2B, TRIM26, DNAJC27, TXNL4B,
FBLL1, SLITRK3, CHRM2, MGAT3, ZNF7, ZC3H10, FHL3, ZBTB7C, TRIM9, ERG, OSTM1, CPEB2, MORN4, ILDR1, RELT, FAM135A, FAM20C, ZNF543, MTFR2, IGSF11, TRPM4, TRIM11, SYDE1, ERMAP, LEFTY1,
IRS4, VAMP1, NINJ1, DSG2, KCNJ3, PSTPIP2, CASP9, A1BG, PLIN5, TNFAIP8, NCAM1, MAPK8IP1, ZNF311, GRIP2, MYOZ3, FXYD7, ANK1, ZNF763, MANF, TPP1, NUDT14, ZNF888, MRPL54, ULK2, CYTH1,
EDA2R, SYNJ2, RELCH
